# GSE142210 11 V 1 PANOBINOSTAT HUMAN

Organism: Homo sapiens
Source: Enrichr library RummaGEO DrugPerturbations 2025
Set type: genes differentially expressed after treatment with a drug or compound
Resource: https://rummageo.com/

Up-regulated or higher (548):
A4GALT, AAMDC, ABAT, ABCF3, ABCG1, ABTB3, ACADVL, ACBD4, ACBD7, ACSL6, ACSS2, ADAM15, ADGRB2, ADIPOR2, AGFG2, AGTPBP1, AHCYL1, AHCYL2, AIF1L, ALAD, ALDH2, ALDH4A1, ALS2, ANG, ANKS6,
ANKZF1, AQP3, ARHGAP9, ARL4D, ARMH4, ARRB1, ARRB2, ASAP3, ASB6, ASMTL, ASRGL1, ATCAY, ATG2B, ATOX1, ATP2B4, ATP4A, ATP6V0A1, ATP7B, AUH, AZIN2, BBS9, BET1L, BMP7, BORCS5, BORCS6,
BRD3OS, BTG1, C11orf71, C7orf57, CACNA1G, CACNG7, CADM3, CADM4, CALB2, CALCOCO1, CALR, CALY, CAMK2G, CAMK2N2, CARMIL1, CASP9, CASTOR2, CBLN2, CCDC69, CCDC87, CCDC92, CCIN, CCNYL1, CCS, CD8B2,
CDK2AP2, CDKN2B, CDKN2D, CDON, CDPF1, CEND1, CGN, CGREF1, CHEK2, CHORDC1, CHRM4, CHST1, CHST11, CITED2, CKB, CLCN4, CLPTM1, CORO1A, CORO2A, CPM, CSRNP1, CTTNBP2NL, CXADR, CYB5R1, CYFIP2,
CYP2U1, CYP39A1, CYSRT1, CYSTM1, CYTH1, CYTH3, DAAM1, DACT3, DAGLB, DDAH2, DENND4A, DGAT1, DGKA, DHRS2, DIRAS1, DISP2, DNAAF3, DNAJC12, DNAJC6, DNER, DNM1, DNM3, DOCK4, DRC12, DRD2,
DSPP, EFHD1, EFNA3, EFNB2, EGLN3, EHD4, ELMO2, ELOF1, EML6, ENDOD1, ENPP2, ENTPD2, EPB41L4B, EPB41L5, ERBB3, ERP27, ETHE1, ETNK2, EVI5, EXOC6B, F11R, FAM120B, FAM171A2, FAM234B, FAM53C,
FAM89B, FARP2, FBH1, FBLL1, FBXO31, FDXR, FNBP1L, FOXO6, FRYL, FXR2, FYN, GALNT10, GALNT12, GALT, GAN, GCDH, GDF11, GFPT2, GFUS, GGCX, GID4, GIPC1, GLB1L2, GLI1, GM2A,
GMDS, GMPR, GNAI2, GPR155, GPR162, GPRC5A, GPS1, GPS2, GPX3, GRAMD1C, GRB2, GRHL1, GSN, GXYLT2, GZF1, H1-0, H1-2, H2BC21, H4C15, HABP4, HAGH, HBG2, HDHD3, HECTD3, HEXIM1,
HLA-DMB, HMG20B, HNRNPC, HOXA7, HPCAL1, HPSE, HSPA4L, HYKK, IDS, IER5, IGFBP2, IGSF8, IL17RD, INPP5F, INPP5K, INSRR, IPO13, ISYNA1, ITM2C, JPT1, KATNB1, KCTD17, KDM1B, KIF20B, KIF3B,
KIF5C, KLLN, KLRC4-KLRK1, LGMN, LMBR1, LMCD1, LMOD1, LPCAT1, LPCAT3, LRBA, LRP6, LRRC10B, LRRC20, LTA4H, LZTS1, MAFB, MAN1C1, MAP1LC3B, MAPK3, MAPK8IP1, MAPK8IP2, MAPRE2, MAPRE3, MARCHF2, MCAM,
MCOLN1, METAP2, METTL14, MIA3, MICA, MICB, MICOS10-NBL1, MICU1, MIF4GD, MKNK2, MLF1, MLLT3, MMEL1, MMP13, MMP15, MOCS1, MORN5, MOSPD3, MPP2, MPP7, MPV17L2, MT1X, MTMR10, MTMR3, MTUS1,
MXD1, MXI1, MYEF2, MYO5B, NATD1, NBEA, NCALD, NCOA3, NDRG3, NHERF1, NKD1, NKIRAS2, NMNAT2, NMRK1, NOSIP, NPLOC4, NPRL3, NRCAM, NSG1, NYAP1, OASL, OAZ2, OCSTAMP, OGDH, OLFML2A,
OSBP2, OSBPL6, PABIR2, PACC1, PAIP2B, PARD6A, PARM1, PARS2, PBX1, PBXIP1, PCDH1, PCYOX1L, PDGFRL, PDK2, PDPK1, PDZD7, PEG10, PELI1, PEX16, PFKFB2, PFKFB4, PGM2L1, PGPEP1, PHETA1, PHOSPHO1,
PI4K2A, PICALM, PIK3CB, PIK3R3, PIM2, PINK1, PITRM1, PKP2, PLA2G12A, PLAT, PLCD1, PLCD3, PLS1, PMEL, PPARGC1A, PPM1E, PPM1G, PPM1J, PPM1L, PPP1R1B, PPP2R2C, PPP2R3A, PPP2R5B, PREX1, PRKCA,
PRKCSH, PTPN1, PXYLP1, PYGB, RAB26, RAB31, RAB40B, RAB5C, RALGAPA2, RALGPS1, RASA4, RASGRP2, RASSF2, RB1CC1, RCBTB1, RCOR1, REEP1, REEP6, RELCH, RELL2, REPS2, RETSAT, RGS9BP, RHBDD2, RHOQ,
RHPN2, RIC1, RIMS3, RMND5A, RND1, RNF10, RNF157, RNF187, ROGDI, ROPN1L, RORC, RPS6KA1, RPS6KA5, RRAS, RSU1, RTN2, S1PR1, SAMHD1, SBNO1, SCAMP5, SCPEP1, SDHA, SEC22B, SECISBP2L, SEL1L3,
SELENBP1, SELENOP, SEMA3F, SEMA4F, SEMA6C, SEPTIN4, SEPTIN6, SERPINI1, SESN2, SESN3, SFMBT2, SFRP1, SFTPA2, SGTB, SH3PXD2B, SIRT2, SIRT3, SKAP2, SLAIN1, SLC17A5, SLC17A7, SLC22A23, SLC23A1, SLC25A10, SLC25A39,
SLC25A42, SLC25A44, SLC27A1, SLC27A4, SLC29A2, SLC2A3, SLC2A4, SLC30A3, SLC35D4, SLC37A4, SLC38A1, SLC38A3, SLC41A2, SLC48A1, SLC4A11, SLC4A8, SLC8A2, SLC8B1, SLC9A7, SLU7, SMIM10L2B, SNAP47, SNCB, SND1, SNN,
SNX1, SOCS3, SORT1, SREBF1, SRXN1, ST3GAL5, ST6GALNAC6, STC1, STOML1, STRBP, STX3, STX7, STXBP1, SUN1, SUOX, SYNGR2, SYP, SYT12, SYT5, SYT7, SYTL3, TAC4, TDRKH, TENM1, TENT5B,
TESK2, TEX2, THEM6, THEMIS2, TIGD3, TLCD4, TM7SF2, TMC6, TMCC2, TMEM141, TMEM198, TMEM25, TMEM38A, TMEM63C, TMEM86A, TMEM92, TMOD2, TNFRSF21, TNFSF9, TOR1AIP2, TP53INP1, TPBGL, TRAFD1, TRAPPC9, TRIM25,
TSPAN13, TSPAN33, TSPAN9, TTLL1, TTLL7, TUBB2A, TUBB2B, TUBB3, TUBB4B, TUFT1, TXNIP, UBE2H, UBR2, UBXN1, UCP2, UGCG, ULBP2, ULBP3, UNC13B, UNC45A, USP25, VAT1, VAT1L, VCPIP1, VPS8,
VSIG2, VSIR, VWA5A, WASF3, WBP2, WDR19, WDR26, WDR83, WIPF2, WIPI2, WNT1, WNT9A, YPEL1, YPEL2, ZCCHC12, ZFYVE1, ZMYND10, ZNF260, ZNF280A, ZNF740, ZNF774, ZNF775, ZSCAN32

Down-regulated or lower (743):
ABRACL, ADM, ADRA1D, AEN, AIM2, AIMP1, AJUBA, AKAP6, AKR1B10, AKR1B15, AKT1S1, AKT2, ALCAM, ALDH3B1, ALG13, ALG14, ALYREF, AMPD3, ANAPC7, ANGPTL2, ANKRD10, ANKRD44, ANLN, ANP32B, APCDD1L,
APOBEC3B, APOBEC3G, APOL3, APOL6, ARFRP1, ARHGAP11A, ARHGAP22, ARID2, ARL16, ARMC6, ARMCX6, ARNT2, ARPC1B, ARSD, ARSJ, ARTN, ASPM, ATAD2, ATAD3B, ATF5, ATIC, ATL1, ATOH8, ATP5ME, AURKA,
AURKAIP1, AURKB, AVL9, B3GNT9, B4GALT2, BANF1, BARD1, BCAT1, BCLAF1, BDH1, BEX3, BHLHE40, BIRC2, BIRC3, BMAL2, BORA, BRD8, BRD9, BRIP1, BRIX1, BTBD6, BTN3A1, BTN3A3, BUB1B, BUD13,
C1QTNF6, CAPN2, CARD8, CASD1, CASP1, CASP4, CCDC12, CCDC22, CCDC59, CCN4, CCNB1, CCNE1, CCNE2, CCR3, CD33, CD44, CD58, CDC20, CDC25A, CDCA3, CDCA4, CDCA5, CDCA7, CDCA8, CDH11,
CDH6, CDK6, CDKAL1, CENPA, CENPK, CENPN, CENPO, CEP41, CEP43, CERS2, CFAP251, CHEK1, CHRAC1, CHRM2, CHTOP, CILK1, CIP2A, CKAP2L, CKAP4, CKLF, CLEC1B, CLIP4, CLMP, CLN6, CMTM3,
CNDP2, CNRIP1, CNTLN, CNTNAP3, COA7, COG7, COLEC12, COMMD4, COMMD5, COX10, CRYBG1, CTBP2, CTPS1, CTSO, CUL1, CUL4A, CWC22, CXCL12, CXXC5, CYB561, CYREN, DARS2, DCBLD1, DCBLD2, DCTD,
DDR2, DDX39A, DDX39B, DDX56, DDX60, DEK, DELE1, DENND5B, DHRS3, DHX33, DHX34, DHX35, DKC1, DLL1, DNA2, DNAJB12, DNAJC22, DNAJC7, DOCK1, DPP3, DPYSL3, DRAM1, DTX3L, DUS3L, DUSP12,
E2F1, E2F3, EARS2, ECPAS, EDIL3, EFEMP2, EGF, EIF4G2, EMP1, EMP3, EOGT, EPC1, EPSTI1, ERAP1, ERAP2, ERI2, ETF1, ETS1, EVI2B, EXO1, EXOSC10, EXOSC2, EXOSC8, F2RL2, F3,
FAM111A, FAM20B, FAM217B, FAM76B, FANCI, FANCL, FASN, FBXL17, FBXO5, FBXW4, FEN1, FGF13, FHIP2A, FHL2, FKBP4, FLII, FNDC3A, FOXL2, FRMD6, FSAF1, FUBP1, G0S2, GBP1, GBP4, GEMIN4,
GEN1, GFRA1, GINS3, GLIPR1, GLT8D1, GORAB, GPAM, GPNMB, GPR152, GPX7, GPX8, GRWD1, GSAP, GSTK1, GTF2H1, GTF2I, GTF3C6, GTPBP6, GTSE1, HDAC9, HDGF, HDGFL3, HIGD2A, HJURP, HLA-B,
HLA-C, HLA-DRB1, HLA-F, HMGA2, HMGB2, HMMR, HNRNPAB, HNRNPD, HNRNPDL, HNRNPF, HNRNPH1, HNRNPH3, HNRNPL, HNRNPR, HSD17B2, HSPH1, HTR2A, IFI16, IFI27L2, IFI44L, IFIT3, IFNGR2, IFRD1, IFRD2, IGF2BP3,
IKBKE, IL15RA, IL27RA, IL31RA, IL34, IL7R, IMMT, IMP4, IQCB1, IRAK1, IRF2BPL, ITFG2, ITGA8, ITPA, IVNS1ABP, JADE2, JOSD1, KANK1, KCNE4, KCNMA1, KCTD15, KEAP1, KIF11, KIF14, KIF20A,
KIF20B, KIF22, KIF23, KIF2C, KIF4A, KIF5B, KIFC1, KIRREL1, KLF10, KLF11, KNTC1, KRTCAP2, L3MBTL2, LAMB4, LANCL2, LDB2, LHFPL6, LIMA1, LMNB1, LMO7, LPAR1, LPXN, LRIG3, LRRC17, LRRC41,
LRRC47, LTBR, LTV1, LYPD6B, LYSMD2, MAGOHB, MALT1, MARCKS, MASP1, MATR3, MBNL3, MCM3, MCM4, MCM5, MCM7, MCPH1, MCRIP1, MCRS1, MDFIC, MELK, MEPCE, METTL1, METTL2B, METTL4, MEX3C,
MGST1, MGST2, MIS12, MLKL, MLLT11, MMP1, MOB3C, MOV10L1, MPDU1, MPPED2, MRAS, MRPL54, MRTO4, MSANTD3, MSL1, MTA2, MTERF4, MTHFD1, MTHFD2L, MTIF2, MTX1, MX2, MYD88, MYO19, N4BP2,
NAA15, NAGPA, NCAPG, NCAPG2, NCAPH, NCKAP1, NCSTN, NEDD4, NEIL3, NEK6, NELFCD, NFKB1, NFKBIE, NME6, NMI, NMT1, NNMT, NOB1, NOP16, NR1D2, NR2C2AP, NR2F1, NRP1, NRP2, NSMAF,
NSUN4, NSUN5, NTN4, NUCKS1, NUP153, NUP155, NUP35, NUP50, NUP85, NYAP2, OAS2, OCIAD1, OLR1, ORAI3, OSBPL1A, OSR1, P2RX6, P3H2, PA2G4, PAK1IP1, PARP12, PARP14, PARP4, PARP8, PARVA,
PARVB, PATZ1, PBDC1, PBLD, PCDHB16, PCNX4, PDCD6IP, PDCD7, PDE5A, PDHX, PDS5B, PES1, PGAP2, PGGT1B, PHETA2, PHF11, PHF14, PHF19, PHF23, PHLDB2, PIGO, PIGU, PIGW, PIP4K2B, PITPNB,
PITX1, PITX2, PLAAT4, PLAU, PLEKHA2, PLEKHJ1, PLEKHO1, PLK1, PLK4, PLP2, PLPP4, PMEPA1, PMF1-BGLAP, POGK, POGLUT3, POLD3, POLDIP3, POLR3C, POPDC3, PPIF, PPIP5K2, PPP1R3E, PPP2R1A, PQBP1, PRC1,
PREX2, PRIM1, PRNP, PRPF38A, PRRX1, PSMB10, PSMB2, PSMB8, PSMB9, PSRC1, PTBP2, PTGR3, PTPN12, PTPN18, PTPN9, PTPRK, PTX3, PUF60, PXDC1, QKI, RAB13, RAB1B, RAB22A, RAD51AP1, RAD51D,
RALY, RANBP1, RARRES1, RBBP8, RBFOX2, RBL1, RBM22, RBM39, RBMS1, RBMS3, RBMX, RCC1, RCC1L, RCC2, RCCD1, RCN1, REXO5, RFC3, RFTN1, RFWD3, RHBDD3, RHOBTB1, RHOBTB3, RIN2, RNASEH1,
RNF145, RNF166, RNF6, RPAP2, RPIA, RPRD1B, RRAD, RSBN1L, RWDD3, SAMD9L, SANBR, SCRN1, SDC1, SDF4, SEMA3A, SENP6, SEPHS1, SERF1A, SERPINB8, SERPINH1, SH2D4A, SH3TC2, SHISA5, SHPRH, SIRPA,
SKA3, SKIL, SLC14A1, SLC16A7, SLC16A9, SLC20A1, SLC25A15, SLC35F2, SLC35G1, SLC37A2, SLC38A6, SLC43A3, SLCO2B1, SLF2, SLTM, SMAD1, SMARCB1, SMARCD1, SMC4, SMG5, SMNDC1, SMOX, SMYD5, SNRPG, SNW1,
SNX5, SOCS6, SORD, SOX5, SP100, SPAG5, SPAG7, SPDL1, SRSF1, SRSF2, SRSF4, SRSF6, SRSF7, SRSF8, ST3GAL4, ST7L, STING1, SUMO2, SUPT16H, SUV39H1, SUV39H2, SYDE1, SYNC, SYNCRIP, SYNDIG1,
SYNGAP1, TAB2, TACC3, TACR1, TAPBPL, TAX1BP3, TBXAS1, TCF25, TCF7L2, TEAD2, TEAD4, TEDC2, TEF, TELO2, TENT5A, TFDP1, TFPI, THUMPD2, TIA1, TIAL1, TIMM21, TLCD3A, TLK1, TLK2, TLNRD1,
TM9SF4, TMCO4, TMED1, TMED7-TICAM2, TMEM138, TMEM143, TMEM167B, TMEM35B, TMEM39B, TMEM44, TMEM52B, TMEM87B, TMEM97, TMPO, TMPRSS4, TMX2, TNFRSF11B, TNFRSF12A, TNFRSF14, TNPO1, TOE1, TOP2A, TOPBP1, TOR3A, TP53,
TP53I3, TPM1, TPM4, TPX2, TRAF3IP2, TRAF5, TRAIP, TRIM16, TRIM21, TRIM22, TRIM38, TRIP12, TRIP13, TRIP6, TRMU, TRPC3, TSKU, TSR1, TSSC4, TSTD2, TUBB, TUBB6, TUBGCP3, TUSC1, TXNDC15,
TYMS, TYRO3, U2AF1, U2AF2, UBE2C, UBE2E1, UBE3A, UBXN4, UBXN8, UFM1, UNK, UNKL, UQCC1, URB2, USP1, USP13, USP18, USP46, USP5, UTP20, VCAM1, VGLL4, VPS35L, VPS36, VPS52,
VRK2, VSIG10, WBP11, WDR1, WDR4, WDR74, WEE1, WNT5A, WNT5B, XIAP, XPO1, YAP1, YARS2, ZBED1, ZBTB1, ZBTB2, ZBTB38, ZC3H14, ZC3HAV1, ZC3HC1, ZCCHC9, ZEB1, ZFP91, ZFX, ZFY,
ZMYM4, ZMYND11, ZNF107, ZNF207, ZNF254, ZNF267, ZNF273, ZNF326, ZNF367, ZNF430, ZNF521, ZNF655, ZNF680, ZNF689, ZNF714, ZNF830, ZRANB2, ZWINT

Study: GSE142210
